BRD-K35128472_CC-100_PC3_24.0_h_10.0_um
Homo sapiens, Harmonizome dataset LINCS L1000 CMAP Signatures of Differentially Expressed Genes for Small Molecules

Set type: small molecule perturbation
Association: gene-small molecule associations by differential expression of gene following small molecule perturbation
Measurement: gene expression by L1000 assay

Increased expression (98):
1060P11.3, ADAM28, ADD3, AKR1C3, ANGPTL4, ANPEP, ANXA4, AREG, AZGP1, BCL6, BTG2, CCNG2, CD24, CD9, CDKN1A, CDKN2A, CEACAM6, CHST15, CLDN3, COL4A5, COL4A6, CPA3, CRIP2, CTNND1, DDIT4,
DENND1B, DEPP1, DGKA, DHRS3, DIPK1A, DUSP4, DUSP6, EPAS1, F11R, FHL1, FILIP1L, FLRT3, FRZB, FZD5, GLRX, GLUL, GRB10, H1-2, H2AC6, H2BC5, H3C10, IFITM1, IL1B, IL1R1, IRF9,
ITM2C, KLF9, KRT19, KRT23, LGALS4, LITAF, MAFF, MAOA, MAP7, MMD, MT1F, NDRG1, NET1, NT5E, PCK1, PDZK1IP1, PID1, PIK3CA, PLAU, PLIN2, PLVAP, PLXNB2, PPBP, PTGS1, PTGS2,
PTK2, RAB13, RCBTB2, RGCC, RNASE1, SALL2, SEL1L3, SERPINA1, SH3BGRL, SLC2A3, SLC38A2, SLC5A3, STC1, TFAP2A, TPBG, TRIB1, TRIB2, TXNIP, UBE2L6, VEGFA, VNN1, XIST, YPEL5

Decreased expression (71):
- AK1 (adenylate kinase 1)
- ANP32E (acidic nuclear phosphoprotein 32 family member E)
- BCAT1 (branched chain amino acid transaminase 1)
- BIRC5 (baculoviral IAP repeat containing 5)
- CCNA2 (cyclin A2)
- CCND1 (cyclin D1)
- CDC25A (cell division cycle 25A)
- CDC6 (cell division cycle 6)
- CDH2 (cadherin 2)
- CDK1 (cyclin dependent kinase 1)
- CDK4 (cyclin dependent kinase 4)
- CDKN3 (cyclin dependent kinase inhibitor 3)
- CENPA (centromere protein A)
- CEP55 (centrosomal protein 55)
- CKS2 (CDC28 protein kinase regulatory subunit 2)
- CSE1L (chromosome segregation 1 like)
- DKK1 (dickkopf Wnt signaling pathway inhibitor 1)
- DLC1 (DLC1 Rho GTPase activating protein)
- DLGAP5 (DLG associated protein 5)
- DNAJC9 (DnaJ heat shock protein family (Hsp40) member C9)
- DTL (denticleless E3 ubiquitin protein ligase adapter)
- DUSP14 (dual specificity phosphatase 14)
- EBNA1BP2 (EBNA1 binding protein 2)
- FABP5 (fatty acid binding protein 5)
- FKBP11 (FKBP prolyl isomerase 11)
- FOSL1 (FOS like 1, AP-1 transcription factor subunit)
- GGH (gamma-glutamyl hydrolase)
- GINS2 (GINS complex subunit 2)
- H2AX (H2A.X variant histone)
- HMGCS1 (3-hydroxy-3-methylglutaryl-CoA synthase 1)
- JPT1 (Jupiter microtubule associated homolog 1)
- KRT10 (keratin 10)
- KRT15 (keratin 15)
- LIPA (lipase A, lysosomal acid type)
- MAD2L1 (mitotic arrest deficient 2 like 1)
- MAP2K3 (mitogen-activated protein kinase kinase 3)
- ME1 (malic enzyme 1)
- NRN1 (neuritin 1)
- NUP62 (nucleoporin 62)
- NUP98 (nucleoporin 98 and 96 precursor)
- PAICS (phosphoribosylaminoimidazole carboxylase and phosphoribosylaminoimidazolesuccinocarboxamide synthase)
- PBK (PDZ binding kinase)
- PEBP1 (phosphatidylethanolamine binding protein 1)
- PITRM1 (pitrilysin metallopeptidase 1)
- PLK1 (polo like kinase 1)
- PPIF (peptidylprolyl isomerase F)
- PRMT1 (protein arginine methyltransferase 1)
- PSMG1 (proteasome assembly chaperone 1)
- PTS (6-pyruvoyltetrahydropterin synthase)
- RFC2 (replication factor C subunit 2)
- RPL36AL (ribosomal protein L36a like)
- RPP40 (ribonuclease P/MRP subunit p40)
- RRM1 (ribonucleotide reductase catalytic subunit M1)
- SACS (sacsin molecular chaperone)
- SHCBP1 (SHC binding and spindle associated 1)
- SLIRP (SRA stem-loop interacting RNA binding protein)
- SLIT2 (slit guidance ligand 2)
- SNAPC1 (small nuclear RNA activating complex polypeptide 1)
- SRM (spermidine synthase)
- SUV39H1 (SUV39H1 histone lysine methyltransferase)
- SYNCRIP (synaptotagmin binding cytoplasmic RNA interacting protein)
- TACC3 (transforming acidic coiled-coil containing protein 3)
- TIMM13 (translocase of inner mitochondrial membrane 13)
- TNPO1 (transportin 1)
- TOP2A (DNA topoisomerase II alpha)
- TRIP13 (thyroid hormone receptor interactor 13)
- TSPYL5 (TSPY like 5)
- TYMS (thymidylate synthetase)
- UAP1 (UDP-N-acetylglucosamine pyrophosphorylase 1)
- UBE2E3 (ubiquitin conjugating enzyme E2 E3)
- UBE2S (ubiquitin conjugating enzyme E2 S)
